Organism: Mus musculus (genes given as human orthologs)
Source: Harmonizome dataset RummaGEO Drug Perturbation Signatures
Set type: drug perturbation
Association: gene-drug perturbation associations by differential expression of gene following drug perturbation
Measurement: gene expression by RNA-seq

Increased expression (840):
ABCE1, TUBGCP6, CIB2, DDX25, TUBB2A, RGS6, ICA1L, GAA, C2CD4C, LDB2, FDPS, KLHL27, MTRF1L, DRC8, ATXN10, SYN1, FKBP4, PCDH19, AHI1, MMEL1, SERPINF1, LHFPL5, MPPED1, NISCH, NAPG,
DRC2, FLYWCH1, MAPK8IP2, FRMPD3, DPM1, CYS1, PEG10, IP6K1, PPP1R26, DNAAF8, PABPC1L2B, PLXNA3, BEAN1, CYB5R1, SLC45A1, AP2A2, FXR2, DYNC1I1, DNAJB6, WDR35, SRRT, PCYT2, KLC4, ADAM11, AMIGO2,
RAC3, ENTPD6, TCF25, CMAS, REEP2, SHISA9, RTN1, KIFAP3, HSP90B1, CTNND2, TRAPPC4, CSTPP1, SLC18A1, GABRA5, PCSK1N, TAF1A, ABCF3, POT1, ATG9B, BEND6, ARHGAP36, FAM120B, ZFP57, CHODL, ZCCHC12,
IFITM10, TH, PDHB, RAB3GAP1, HIBCH, ARMCX4, TAC3, MRPS5, SIM2, PSMD5, PFN2, ANKRD34A, ANKRD34B, MCTS2, CSTF3, GTPBP8, RNFT2, MCF2, CTXN2, CHD5, RAB35, CALB1, ARMC9, WTAP, MORF4L2,
C6orf136, ATP1A3, PIGK, MTURN, GTPBP2, FAM219A, GRM7, SLC25A4, DHX30, PRMT7, LOC728743, G6PC3, FLOT1, CASTOR2, MAGEE1, FNBP1L, ARFIP2, PNCK, VSNL1, CNNM1, CALCR, LRRTM1, PNMA8B, ADPRH, MADD,
NAP1L5, DSEL, NKX2-1, CTIF, SULT4A1, CPLANE1, FIBIN, FH, HAPLN4, WDR25, FLOT2, ACSF3, MDH2, SNAPC3, IPO4, ECEL1, SCG2, UQCC1, PNPLA6, PELI3, USP14, STMN3, KCNJ9, ARL2, MAGED1,
USP29, MAPRE2, MGAT4C, CLSTN3, TRAM1L1, GRB10, GBA2, GPR132, SDS, CC2D1A, KIDINS220, PYCR3, ATP5F1A, SLC12A5, AP3S2, WDR18, ABCC5, SLC25A11, FAM131C, TRPC4AP, LONRF2, CAMK2N2, BLCAP, LONP2, RAB9B,
SLC27A4, HTRA2, MAPRE3, APBA1, PACS1, ZBTB8B, GRP, HM13, GABRE, SYT17, NOP58, SYBU, RIMS3, SLC25A25, FBXL2, PPIF, SLC1A6, CKMT1B, TRAPPC14, HS3ST5, MARS1, GBF1, CDH7, ISCU, TRAPPC6B,
SND1, SRPRB, NCKIPSD, CREBL2, FNDC9, ZER1, STX16, CDH13, PNMA8A, TRPC7, ACVR1B, CERS6, GARS1, ASNS, SNCG, GPATCH11, TPPP3, BBS4, PCDH17, GABRQ, KIF3C, CCAR2, LRRTM4, TERF2IP, SEMA4F,
CIAPIN1, CEND1, SSBP2, NKIRAS1, DYNC1LI1, TUB, DYNC1LI2, ZNG1A, PANX2, SCN2B, HSPBP1, ANKRD13D, USP5, TMEM229B, PPP2R2B, CARMIL3, GRID1, DRG2, ANKRD42, GNAS, HEXIM2, SGSM1, GPR22, DOC2A, BRCA2,
EEF1E1, DPYSL5, PNMA2, NFE2L1, AGBL4, LORICRIN, PLS3, B4GALNT4, CMTM4, MUL1, RHBDD2, NIPSNAP1, AP3B2, SLIT3, FAM32A, PBX3, RANGAP1, CCT7, SDF2, TECPR1, KIF26B, WDR11, CDKL1, RAB27B, PJA1,
TSPYL4, KLHL1, SMIM18, DNAH1, DGKK, FRS3, DIPK1B, RRAGA, N4BP2L1, TUBB, ATP6V1C1, SMG6, RTL5, LRRC47, ATP6V1H, CRH, FGF11, RGS10, LRSAM1, SCG5, CASKIN1, LMAN2L, SUCLA2, EMC9, BTBD10,
GBX2, TRIM32, SNAP47, RSPH4A, RHBDL1, P4HA2, ASIC1, GRHPR, ARHGDIG, DNM1, C10orf88, GALNT16, ZFR2, RAMAC, CDH8, MYPOP, AP1S2, USP20, PAIP2B, TACR3, ITSN1, GABARAPL1, FASTKD1, YWHAH, RAB3C,
FAIM2, WBP2, INPP5F, EPB41L4B, DCAF8, HECTD4, DDHD2, TRO, PCSK5, FOXP4, GGCX, CGREF1, CHPF2, RETREG2, SHFL, EHBP1, PLCH1, LHX8, CTNNA2, ACOT7, MTA3, EXOC3, GNAI1, WDR6, ATP1B1,
PAFAH1B3, TOP6BL, SNX32, RASGRF1, SDR39U1, MRM1, CCDC92, FUBP1, SPATS2L, HSP90AB1, L1CAM, HSPH1, ANKRD55, NYAP1, PANK4, SH2D3C, CNPY3, YWHAQ, MICAL3, MAP6, ATP6V0A1, C2CD5, SH3GL2, GNL3L, PSMD11,
RPRD2, CITED1, UCHL1, PPID, POMGNT2, WASF3, NRBP1, GABRA2, SOSTDC1, DZANK1, ELMO1, NXPE3, ACTR10, CNTNAP3, DYNC2H1, SMIM10L2A, PRKG1, LRPPRC, BCS1L, MTCH1, RWDD2A, CPNE7, NOL6, PHOSPHO1, BEST1,
DNAJB4, POU6F2, RAB26, PLPPR3, ZCCHC18, TCAF1, WIPF2, GREM2, ZSCAN18, GTF2IRD2, PCID2, CFAP144, MTMR7, RSPH9, STIP1, CCDC47, GFOD2, TSPYL2, MAGEE2, CYGB, TENM3, SORCS3, SYNGR1, KIF21A, EID2B,
TECR, TRMU, GGA3, FAM161B, SDHA, PITPNA, COPS5, ADAMTS2, ARAF, CREG2, SPRYD3, KAT5, SPOCK3, HCN4, SMARCA2, FXYD6, GRIN1, IDH3B, XPO7, BMERB1, SRSF5, MAN1A1, METAP1, CCDC28A, MTHFSD,
GDAP1L1, PNMA8C, KCTD4, ELP2, SLC22A17, SRSF12, CDH18, VPS13C, UBQLN2, KIF3A, SEZ6L2, TMEM130, VDAC3, PGAP4, USP22, ATP8B2, COQ3, MEA1, STXBP1, ARMCX1, TBC1D22B, C1QBP, POU6F1, PFKM, LHX6,
GAP43, INPP4A, MBOAT7, SMARCA1, ANXA7, STOML1, IZUMO4, MEGF6, ACE, ATL1, PRPS1, CNKSR3, RRAGB, TSPAN33, CNTNAP2, DNAJA3, DNAJB2, PGRMC1, LOC728392, NGB, HSP90AA1, CYSRT1, CHID1, CNRIP1, VAT1L,
MLLT11, ZBTB11, EMC1, IL4, RUSF1, RESP18, MAGEL2, CBR1, RIT2, COMTD1, PCDH18, CADM3, C17orf100, ATXN7L3, SLC25A38, NELFCD, CBLN4, SLC25A27, COPS4, ENPP5, HDAC11, SCLT1, GPRIN2, COPB2, RAB3A,
DLK1, HSPA4, VAPB, DTD2, PCK2, SPHK2, HAP1, PSTK, NICN1, BASP1, CHP1, CCT8, PKM, SLC27A2, GLRA2, MIB2, SYP, PGRMC2, SHANK1, CARMIL2, TM9SF4, CAMSAP3, CIT, RPN1, ARMCX2,
AGGF1, FAHD1, IFT52, TRHR, ADARB2, AP2B1, LINGO2, MATCAP2, BBS2, DHODH, DHCR24, CFAP410, ARHGAP26, KLHL12, GRHL3, PWWP3A, PPIP5K1, GSK3A, EBF4, PSMD12, ERGIC1, SIGMAR1, SNRPN, MRGPRE, CDK13,
FSD1, CHGA, DCC, TMEM150C, DIRAS1, MYL6B, DVL1, MYCBP2, DYNLL2, HAGHL, SNRK, PIGQ, AKAP6, SLIT2, RUSC1, GPS1, MARK4, HDAC3, CFAP90, SLC2A3, TRPM2, SEMA3E, CBARP, ENO2, TLE5,
NNAT, MEGF8, RIMKLB, TSR2, DCAF5, SYT10, RAD23B, IMMT, MAGED2, DLX2, BSCL2, FTO, ZWINT, KHDRBS2, C12orf75, UBFD1, HSPA8, WDR47, PPP1R3F, TRIQK, RUNDC3B, CPTP, CELSR3, FAM241B, ANKMY2,
TRPC6, ACTR1B, KCNH8, LRFN2, KIF5C, YWHAG, TMEM59L, GRIP1, CRYZL1, CDKL2, FNDC10, SYN2, ELP3, HERPUD1, KCTD8, EBF1, USP10, CYB561, VSTM2L, NAP1L4, MFN2, NECAP1, PTPA, HSF1, GLG1,
USP11, CDIP1, PTPRM, KLC1, SORCS1, PODXL2, ZNF512, SPOCK2, APMAP, LIMK1, IQCC, PTPDC1, SUSD4, PLXNC1, KANSL3, INPP5J, PNPO, MTERF2, PDE4D, RHOF, TLCD3B, CD99L2, TM2D3, CHAC1, SLC4A1AP,
KIAA0408, BRD9, EFNA5, TPRG1L, ATP6AP2, AP2M1, GPRASP1, B3GAT1, NAP1L2, RND1, COPG2, TUBB3, NOP56, SV2A, DGCR2, AP3M2, SEMA4A, AFF3, P2RY1, PDE11A, RIMKLA, DECR2, RBFOX2, RGS7, APEH,
HCFC1, VPS37D, DLEU7, RELL2, FBXO22, TPI1, BAIAP3, B4GAT1, CALB2, OGFOD1, DCTN2, TTC3, ERI3, HSPD1, PIANP, CCDC184, ATP6V1B2, ANAPC2, COPG1, RPGRIP1L, ERICH3, PCNX4, ISYNA1, VPS28, HNRNPH1,
PCMT1, GCK, MTX2, GPRASP2, IRS4, OPRK1, PHF1, DDX1, RXFP3, THNSL1, DNAJC12, HYOU1, SLC35F4, C7orf25, FARSB, IGSF8, COPRS, CMIP, CACNA1B, COBL, ADAM23, PLCG1, VPS41, EPHB6, NRIP2,
SLC32A1, RNMT, ADSS2, GABBR1, NRG3, GDI1, OGDH, SUGP2, TUBA1B, CLVS2, OCRL, PSMD1, ARL10, GFRA2, GPR101, NDN, ITGA3, EIF4G1, TENM2, TMEM145, TNPO2, GOT1, MMACHC, PLEKHB2, SAMM50,
KLHL22, PITHD1, FGF13, PRKACB, DTX1, ZFHX4, MINAR2, MDH1, CDADC1, LPIN2, PFKP, MMAB, PNOC, TANGO2, PRKAR1B, CELF6, CUL7, NYNRIN, RHOV, FDFT1, LHX5, GNAZ, DENND6B, GRID2, MRPL38,
CALR, UBE2O, EXOC8, IQCB1, SYNGR3, ADRA1B, PRMT2, GOT2, CDK5, NLGN2, FAM185A, DNAJC27, USP15, KCNC1, NCS1, GTF2E1, NMNAT2, KCNH2, PRKACA, UBR4, EEF1A2, IMPACT, NPBWR1, PNMA3, SALL2,
WDR41, TAF7, CLCN6, OPRL1, PRPF19, CRMP1, LRRC24, INAFM1, MAST2, TMEM8B, HARS1, PDE1A, NRSN2, MAEA, ATP6V1G2

Decreased expression (922):
ABHD5 ABI3 ABRACL ACAP2 ACER2 ACSL5 ACVRL1 ADAM9 ADAMTS1 ADAMTS4 ADAMTSL4 ADAP2 ADD3 ADGRE1 ADIPOR2 ADO ADORA1 ADORA3 AEBP1 AEN AFAP1L2 AFF1 AIF1 AK3 AKAP19
AKNA ALDH1L1 ALDH1L2 ALDH3B1 ALOX5AP ANG ANGEL2 ANGPTL7 ANKFY1 ANKRD13A ANKRD28 ANLN ANO6 ANXA2 ANXA3 ANXA4 AOPEP APBB1IP APCDD1 APOBR APOD ARAP1 ARAP2 ARFIP1 ARHGAP17
ARHGAP25 ARHGAP29 ARHGAP45 ARHGEF1 ARPC1B ASB7 ASPA ASPG ATF7 ATL3 ATP6V0A2 ATXN7 AXL B2M B4GALT1 BAK1 BAZ1A BCAS1 BCL3 BFSP2 BHLHE40 BICC1 BIN2 BIRC2 BKGD
BLNK BMF BMI1 BMP7 BNIP2 BNIP3L BTK C16orf89 C1orf115 C1orf162 C1QA C1QB C1QC C1QTNF5 C21orf91 C5orf15 C6orf62 CA2 CA4 CA8 CACNG5 CACNG6 CAMK2N1 CAPZA2 CASKIN2
CASP2 CASP8 CASQ2 CAVIN1 CCDC122 CCDC150 CCDC88A CCDC88B CCDC9B CCND1 CCND2 CCNG1 CD14 CD180 CD22 CD33 CD34 CD37 CD48 CD52 CD53 CD5L CD63 CD68 CD72
CD82 CD84 CD86 CD9 CDC42BPG CDC42EP1 CDC42SE1 CDK6 CDKN1A CDKN1C CDSN CEBPA CEBPB CEBPD CEBPG CELA1 CERS2 CHD7 CHMP1B CHRDL1 CHST14 CILK1 CISH CLDN11 CLDN5
CLEC5A CLIC1 CLN8 CMTM6 CMTM7 CNOT6 CNOT6L CNP COL11A1 COL11A2 COL16A1 COL20A1 COL9A3 COQ10B COX6B2 CPPED1 CPZ CREB3L2 CREB5 CRK CRYAB CRYBB1 CRYZ CSF1R CSF3R
CSPG4 CSRP1 CTDSP2 CTSA CTSD CTSH CTSO CTSS CTSZ CTTNBP2NL CUX2 CX3CR1 CXCL13 CXCL14 CXXC5 CYBA CYP39A1 DAAM2 DAB1 DAPP1 DAZAP2 DBNDD2 DCX DCXR DDAH2
DDR1 DDX21 DEK DES DESI1 DGAT2L6 DHX58 DMPK DMTF1 DNM2 DOCK2 DOCK8 DOK1 DUOXA1 DUSP11 DUSP16 DUSP7 E2F5 EDA2R EDEM1 EDEM2 EFCAB14 EFEMP1 EGLN1 EI24
EIF4E3 EIF4G2 ELF4 ELK3 ELK4 ELL2 ELOVL1 EMCN EMID1 ENDOU ENG ENPP2 ENPP4 ENPP6 ENTPD1 EPHA2 EPHX1 EPSTI1 ERBB3 ERBIN ERG ERLN ERMN ESAM ESCO1
ETS1 ETV4 EVA1C EVI2A F11R FA2H FAH FAM163B FAM53B FAM89A FBXL3 FBXO4 FBXO7 FBXO8 FCER1G FCGR1A FERMT2 FERMT3 FGD2 FGFR2 FGFRL1 FKBP9 FLI1 FLNC FLT1
FMNL3 FOLR2 FOXC1 FOXN2 FREM2 FRMD4B FRMD8 FSTL1 FTL FYB1 GAB1 GABPA GADD45B GAL3ST4 GALNT15 GALNT6 GATM GCNT1 GDF15 GIMAP1 GIMAP8 GJB1 GJC2 GJC3 GLMP
GLTP GLUL GMNN GNA12 GNA15 GNAI2 GNG12 GOLM1 GPER1 GPM6B GPR37 GPR84 GRAMD2B GRN GSX2 GTSE1 H3-3B HAPLN2 HAVCR2 HBEGF HCAR2 HCK HCLS1 HDAC1 HEG1
HEXB HEY1 HFE HHEX HHIP HIP1 HK2 HLX HMGXB4 HMOX1 HNRNPF HPGDS HPS5 HR HS1BP3 HVCN1 HYAL1 ICAM1 ID2 IFI27L2 IGBP1 IGF1R IGFBP2 IGFBPL1 IGSF6
IGSF9B IKZF1 IL10RA IL10RB IL1RAP IL21R IL33 IL6R ILDR2 ILK INAVA INPP5D INPPL1 INSC IRF5 IRF9 IRX6 ITGA1 ITGA9 ITGAM ITGAV ITGAX ITGB2 ITGB5 ITM2B
ITPR2 ITPR3 ITPRID2 JAK2 JAM3 JCHAIN KAT2B KCNJ10 KCNJ8 KCNK13 KCNK6 KCNMB3 KDELR1 KDM7A KHDC4 KIAA0930 KLC3 KLF3 KLF9 KLHL5 KLK8 KRCC1 KREMEN1 KRT12 LACC1
LAG3 LAMP1 LAP3 LAPTM5 LAT2 LBX2 LCP1 LCP2 LDLRAP1 LEPROT LGALS3BP LGALS9 LHFPL2 LIMD1 LIMS2 LIPT2-AS1 LITAF LNX2 LPCAT2 LRP10 LRRC25 LRRC57 LRRC75A LRRC8B LRRK1
LSMEM1 LSR LTBP1 LTBR LUZP2 LY6G6F LY86 LY9 LYN LYSMD3 LZIC MAF MAFB MAFF MAG MAGT1 MAML2 MAN2B1 MAP4K4 MAPK13 MAPKAPK2 MAPKAPK3 MAPRE1 MARCHF8 MATN4
MBD2 MBP MCAM MCL1 MCUR1 MDM2 MED7 MEF2C MERTK METRN METTL6 MEX3C MFAP3L MFSD1 MGMT MGP MICAL1 MICALL2 MIDN MIER1 MIF4GD MIS18A MLANA MOB1A MOB3B
MOBP MOCOS MOG MOSPD2 MPST MPZL1 MRC2 MRTFA MSN MSRB3 MTDH MTF2 MTMR11 MTUS1 MUC2 MYH11 MYO1E MYO1F MYO9B MYRF NAALAD2 NAB1 NAGLU NAGPA NCF1
NCF2 NCKAP1 NCKAP1L NDE1 NDRG1 NDST1 NEDD1 NEK7 NEK9 NEU4 NEUROD2 NFAM1 NFATC1 NFE2L2 NFIB NFKBIA NFKBIE NHERF1 NINJ2 NKX2-2 NLRP3 NPC2 NPY1R NR3C1 NR5A1
NRAS NRP2 NTNG2 NUCKS1 NUDCD2 OAF OLFML1 OLFML3 OLIG1 OLIG2 OPALIN OSGIN1 OSMR OSTF1 OTUB2 OTUD7B P2RX7 P2RY12 P2RY13 P2RY2 P2RY6 P4HA1 PABPC1 PAK4 PAQR5
PATZ1 PCOLCE PDE8A PDGFRA PDLIM2 PDLIM4 PECAM1 PEDS1 PEX5L PGCKA1 PGM5 PHLDA3 PHLDB1 PIERCE1 PIEZO1 PIGA PIK3AP1 PIK3CG PIK3R1 PILRA PIM3 PIP4K2A PKN2 PLA1A PLAU
PLD4 PLEK PLEKHA1 PLEKHA2 PLEKHA4 PLEKHB1 PLEKHF2 PLEKHG1 PLEKHH1 PLEKHO1 PLG PLLP PLOD3 PLP1 PLXNB2 PLXNB3 PMAIP1 PMEL PMP22 PNRC2 PODN PODXL POFUT3 PON2 POU3F3
POU4F3 PPARD PPFIBP1 PPP1R14A PPP1R14D PPP3CC PPP4R1 PPP4R3A PRCP PREX1 PRKCQ PRKD3 PRKX PROS1 PRR18 PRR5L PRSS23 PSAT1 PSRC1 PTBP3 PTGDS PTGR3 PTGS2 PTMA PTP4A1
PTP4A2 PTPN1 PTPN14 PTPN21 PTPN6 PTPRC PTTG1IP PURB PXDC1 PXN QDPR QKI RAB31 RAB32 RAB3IL1 RAB5C RAB7B RAD50 RAF1 RAP1A RAP1B RASA3 RASAL3 RASGRP3 RASSF2
RASSF3 RB1 RBFOX1 RBM20 RBM3 RBM7 RCSD1 RD3L REEP3 RELA RELB RERG RGL3 RGS1 RGS5 RHBDF1 RHOG RHOH RHOU RHPN2 RINL RLBP1 RNASE4 RNF122 RNF138
RNF141 RNF144A RNF43 RNPEPL1 ROBO4 ROCK1 ROM1 RPE65 RPRM RRAS2 RRP8 RTKN2 RUBCNL RUNX1 RYK S100A16 S100A6 S1PR5 SALL1 SAPCD2 SBNO2 SCAMP2 SCEL SEC14L5 SEC61A1
SECISBP2L SELENOF SELPLG SEMA3D SEMA4D SEMA7A SEPTIN10 SEPTIN2 SEPTIN4 SERINC3 SERINC5 SERP1 SERPIND1 SERTAD2 SFT2D2 SFXN2 SGCB SGK1 SGPL1 SH3BP2 SH3BP4 SH3D19 SH3GLB1 SH3TC1 SHC4
SHISA8 SHKBP1 SHROOM3 SIRT2 SLA SLC11A1 SLC12A4 SLC12A8 SLC13A5 SLC15A2 SLC15A3 SLC22A6 SLC26A1 SLC29A3 SLC2A9 SLC30A2 SLC31A2 SLC34A2 SLC35F6 SLC36A2 SLC38A3 SLC44A1 SLC71A2 SLC7A7 SLCO2A1
SLCO2B1 SLCO5A1 SLPI SMC2 SMC4 SMIM3 SMTN SNX20 SNX22 SNX33 SNX5 SOCS3 SORBS3 SOX1 SOX10 SOX4 SP1 SP100 SPESP1 SPI1 SPPL2A SPRY1 SPRY2 SPSB1 SRD5A3
SS18 ST14 ST6GAL1 STAB1 STARD13 STARD8 STAT3 STAT4 STAT6 STING1 STK10 STK17B STK40 STRA6 SUN2 SUSD3 SUSD5 SUSD6 SYAP1 SYK SYNGR2 TAB2 TAFA2 TAGAP TAGLN2
TAX1BP3 TBCEL TBL1XR1 TBXAS1 TCF7L2 TCN2 TDRD7 TEK TENT2 TENT5C TFCP2L1 TFEB TGFB1 TGFBR1 TGFBR2 THOC2 THSD1 TICAM2 TIMELESS TIRAP TJP2 TLE3 TLN1 TLR1 TLR3
TLR7 TM4SF1 TM7SF3 TMBIM1 TMC6 TMCC3 TMCO4 TMEM119 TMEM123 TMEM125 TMEM167A TMEM176A TMEM176B TMEM268 TMEM278 TMEM63A TMEM86A TMPRSS3 TNFAIP3 TNFAIP6 TNFRSF10B TNFRSF13B TNFRSF19 TNFRSF1A TNKS2
TNNI1 TNNI2 TNNT1 TNRC18 TNS3 TOR1B TP53INP1 TPRN TRAF3IP3 TRAF4 TRAF6 TRAM2 TREM2 TREML2 TRIB1 TRIM25 TRIM59 TRPS1 TSHZ1 TSKU TSPAN12 TSPAN14 TSPAN31 TST TTC7A
TTYH2 TUT7 TWF1 TWSG1 TYROBP UACA UBALD2 UBE2G1 UBL3 UNC5B UNC93B1 UST VAMP3 VAMP8 VAV1 VCAN VENTX VPS37B VRK2 VSIR VTN VWA3B VWF VXN WAS
WASF2 WBP1L WDFY4 WIPF1 WIPI1 WNK1 WNT10A WSCD1 XDH XPNPEP1 YBX3 ZBTB18 ZBTB7B ZCCHC24 ZEB2 ZFAND5 ZNF24 ZNF281 ZNF366 ZNF703 ZNFX1 ZRANB1

Set: GSE218580_1_v_4_fentanyl_mouse
control vp biol rep ventral pallidum sex male bulk rpl22ha aav rg cre ribotag mouse line vs lateral hypothalamus projecting vp biol rep ventral pallidum sex male lh proj rpl22ha aav rg cre ribotag mouse line (RummaGEO, )
Study: GSE218580
Link: https://rummageo.com/term-search?q=GSE218580
